Organism: Homo sapiens
Source: Harmonizome dataset GEO Signatures of Differentially Expressed Genes for Viral Infections
Set type: virus perturbation
Association: gene-virus associations by differential expression of gene following viral infection
Measurement: gene expression by microarray

Increased expression (300):
UCHL1, UBXN8, FGF19, PHF20, KANK1, WIPI1, LRIT1, PCDHGA8, JHY, C9orf40, SLC30A7, INPP5J, EIF1AD, SLC19A1, RSPH3, GABPA, BNIP2, ADORA3, CPA3, CRELD2, ADM2, TRIM66, FMC1, UBAP2, GEMIN4,
UFSP2, EIPR1, PLEKHG3, STARD4, PRKAA1, BACE1, GPX2, FGFR4, RPL11, GLP1R, CSPP1, PCDH15, DRC3, DTYMK, BDKRB1, ZNF440, FOXRED2, TMEM196, F13A1, CLNS1A, N4BP1, RBMS1, PANK4, MZT2A, MT2A,
PMS2P4, ART3, MARCHF3, OR2M4, SAXO2, SLC39A10, IL17B, PRSS21, SOX18, ANKRD40, SNX19, ADPGK, STARD5, TCL1A, DES, TYW3, HINT1, SV2B, PPIB, OVOL1, IL38, CYP11A1, RPF1, RGN, UBE2Z,
RIPOR3, DCPH1, KCNH3, MRGPRG, EPC2, TMEM154, PART1, ROMO1, NR4A1, CORO1B, SYBU, PRR11, PKD1, ZNF473, CRACD, DAZAP2, CSDC2, ZNF577, DCAF17, CRYBA2, QPCTL, EFHC1, NRIP1, MAPK15, FRK,
CEACAM19, HEMGN, SP140L, IFITM2, H2AC14, ZNF70, SUPT3H, CFAP300, BLK, PPP2R2A, MYO5A, RPL37P3, UBE2NL, PML, SKP1, PHTF2, RAB11FIP5, USP30, DHX57, F11, EIF2D, PLPP5, IQGAP2, FUT4, DHDDS,
PACSIN3, PPP2R5E, TRPM4, FCHSD2, RCBTB1, SH2B1, GDF11, ILRUN, TMED9, ASH1L-AS1, ARL5C, SLC7A3, NME7, STAMBPL1, PYGO2, PLLP, KRTAP4-2, H4C1, NGF, EEF2, PABPN1L, KIF14, ZNF222, ARHGEF2, DCBLD2,
CNOT6, IFT172, RANBP2, HMG20A, SERPINB4, GUSB, DAG1, BIRC2, TAPT1, EP300, NECAP2, PRR14L, KCTD19, LAIR1, LOC643623, COL11A1, PGA3, SMOC2, DDX19A, PHF23, GJB5, SLC14A2, ZNF235, AGPAT4, RILPL2,
CRYBA1, CASP9, IST1, CFAP68, MOG, PALM2AKAP2, SMTNL2, RNPEP, RASGRF1, TBCB, GPATCH4, WHRN, FGF13, CCDC27, CDC50B, GALNT9, CEP85L, NDN, MFSD8, APOA5, H4C11, ZBTB7B, TNFRSF25, PRIM2, SUPT7L,
SLC12A7, FAM241A, NLRP12, HOXC4, FGD4, HPD, VMO1, RPP38, CCDC198, ANKLE1, CNOT8, TAAR2, USO1, GFRA4, EVI2A, FIBP, ABCA1, ZNF496, ANXA6, NODAL, CFHR4, SESN3, FAM135A, KRABD3, NOL6,
LOC113230, ECPAS, BBS5, HMBOX1, SALL2, LINC02897, MACC1, APH1A, SLC6A16, KBTBD6, GTPBP3, KCNIP3, CMC1, ZNF564, PLEKHG2, SRPX2, DMRT3, NR3C1, BPIFA3, PDZK1, CCL11, TFCP2L1, BNIP1, GRIA3, RBMS3,
MAD2L1, DNAH12, ANKRD49, ZNF689, DTX2, VEPH1, SPMIP4, PSMB5, FAM151B, MED31, SYNE2, BUD13, IFT56, CILP2, AQP9, KLK7, RRAGC, SLC45A3, OSGIN1, USP24, SIGMAR1, TMX1, PTX3, KRT31, HSPB9,
ZNF44, OTOP2, TMT1A, CYLC2, GSTM2P1, NDUFS1, ABHD14B, SSTR3, RUSC1, CLCN1, OR5K1, DLEU7, RHEBL1, FKBP11, CHCHD4, TJP3, CTNNBL1, TIPE3, YY1, ZFX, CA1, NXNL1, ALX1, S100A14, ELK1

Decreased expression (299):
KIF18A, CDPF1, ENTPD4, SH2B2, MCCC2, TSTD1, EFNB2, MBTD1, WNK2, RBM39, RHOB, TMEM163, SCP2, ANG, LGALS7, CAPZA3, HYI, GALNT4, RAD9B, GPRC5A, PIAS1, ESM1, LLGL1, ARHGEF4, OR1G1,
CNIH2, OR51M1, GGT1, PATL2, HSD17B1, ADSS1, ALKBH5, AAMP, OR5L2, TCEA3, RAB12, SAMD4A, TPD52L2, ARAF, MRPL12, SHE, UBE2M, IFT88, PIN4, C10orf53, SCN1A, SLC1A4, SIX3, LOC727944, CPLX3,
TEKTL1, LOC285628, BPIFC, LOC440895, PEMT, C3orf18, TOMM40, OPRM1, PRG2, ANO4, CACNA2D4, FCRL3, NDUFAF1, PEBP1, NDUFS2, MYL4, RASIP1, ZNF525, OR2A9P, AP3B2, TMIGD1, MED26, TTLL4, SERINC1, CCDC51,
GCM1, ARHGDIG, PINX1, NAP1L5, ENHO, KCNG1, RCC1, MOGAT2, ZSWIM2, TLE2, OR2AG2, ZBTB9, LMNB2, PIK3CD, NKRF, NME3, KLC1, IL6R, MLST8, METTL25, EMX1, TUBGCP4, SPATA13, ERC2, C11orf68,
APLN, LOC440934, CLMP, ATP6V0C, DZIP1L, P2RY12, KIF17, RBM7, RAPGEF3, NACC2, JCAD, C1QTNF5, APOBEC3C, FRS2, KRTCAP3, MRPL48, PHF5A, DSTN, OTX1, VRK1, ITPKC, TRIM46, UBXN7, PUS1, SERF1A,
ARHGDIA, EPM2AIP1, REXO2, PABPC4, PIMREG, ITPRID2, AP2A1, PRR23A, OR6C6, HBQ1, HTR3C, ISL1, MINDY4, KLHL30, C11orf24, SEMA6D, EXOC6, ST3GAL4, GIP, ANGPT2, FCER1G, RBM34, SLC16A5, PNPO, FBXW11,
SMAD7, G0S2, NEURL4, CELSR1, SOWAHD, C10orf62, PGLYRP1, GBP4, C1orf216, DANCR, SEMA4D, PTPN2, ST3GAL1, NICN1, H3-4, AKNA, SYDE2, GNA15, KIAA1549, SMG7, RRP12, MRPS27, TASP1, LOC100506125, OR51B6,
GLTPD2, PHF6, ADGRF5, MRPL36, ATAD3A, MMACHC, CDK14, TASL, PLCG2, STATH, SOX2, ITPA, JAK3, ZFP92, LPIN3, GCN1, HEXA, ZNF764, ADH7, LIPT1, SPRYD4, ZC3HAV1, TSN, USE1, ERICH6B,
OR2W1, AURKA, HAGH, TMPO, SF3A3, SEPTIN11, PCNX1, SPTA1, FBXL4, CSHL1, MTFR1, LARS2, PITPNC1, ZSWIM1, FAM162A, LOC100287166, KIAA0930, CACNA1I, TTC34, TMEM69, AMOT, CDC27, OBSCN, PARP11, EXOC2,
CSPG4P1Y, ZNF791, C2CD2L, ITPRIP, CAVIN2, ACTR8, MTR, SIGLEC15, LOC100130051, VWA5A, POLG2, SEPTIN7, FAM171B, FBXO48, ZNF335, MGAT4B, BLOC1S6, KLHL14, IGFBP7, THAP2, SNHG5, RBMX, GRHPR, PLEKHM1P1, TMEM213,
KCNMB1, SNORD20, EBI3, MIMS2, COPE, SRI, EPHA3, MRPL27, PHACTR2, S100B, SF3B4, LRRC46, OR4C16, LRTM1, TSPO, PFKFB2, ETFA, LDAF1, F5, ABI3BP, CETN3, HAUS4, IL36R, ALDH3A1, CPNE3,
HOXB8, LOC202025, DPAGT1, TSPAN14, TGIF1, TNFSF15, CSH2, CTSB, COPS7A, NREP, AMBN, CASP8AP2, PTPN18, GFER, GORASP1, RADX, BCL2L1, ATP6AP1L, MYO1G, LOC100129831, AIP, MTOR, CAMLG, SYT15

Gene set: icSARA deltaORF6_48Hour_23365422_GSE33267
Study: GSE33267
Link: http://www.ncbi.nlm.nih.gov/geo/query/acc.cgi?acc=GSE33267
